# CRCGN012_HEPG2_24H:O22

Organism: Homo sapiens
Source: Harmonizome dataset Carcinogenome Chemical Perturbation Carcinogenicity Signatures
Set type: small molecule perturbation
Association: gene-small molecule perturbation associations by differential expression of gene following small molecule perturbation
Measurement: gene expression by L1000 assay

1-amino-2,4-dibromoanthraquinone 3.13 um perturbation at 24 h in HEPG2 (Carcinogenome)

Increased expression (27):
- ABCC5 (ATP binding cassette subfamily C member 5)
- LCN2 (lipocalin 2)
- NUDT9 (nudix hydrolase 9)
- GSTZ1 (glutathione S-transferase zeta 1)
- ADGRE5 (adhesion G protein-coupled receptor E5)
- NOTCH1 (notch receptor 1)
- SLC27A3 (solute carrier family 27 member 3)
- EPN2 (epsin 2)
- UBQLN2 (ubiquilin 2)
- GPER1 (G protein-coupled estrogen receptor 1)
- NR1H2 (nuclear receptor subfamily 1 group H member 2)
- VPS28 (VPS28 subunit of ESCRT-I)
- SOCS2 (suppressor of cytokine signaling 2)
- KIF5C (kinesin family member 5C)
- MAP7 (microtubule associated protein 7)
- MAPKAPK5 (MAPK activated protein kinase 5)
- CYCS (cytochrome c, somatic)
- LPAR2 (lysophosphatidic acid receptor 2)
- ANO1 (anoctamin 1)
- SLIRP (SRA stem-loop interacting RNA binding protein)
- IKBKE (inhibitor of nuclear factor kappa B kinase subunit epsilon)
- DNTTIP2 (deoxynucleotidyltransferase terminal interacting protein 2)
- EPHA3 (EPH receptor A3)
- SCGB2A1 (secretoglobin family 2A member 1)
- CREG1 (cellular repressor of E1A stimulated genes 1)
- TEX10 (testis expressed 10)
- PLAUR (plasminogen activator, urokinase receptor)

Decreased expression (31):
NT5DC2, TRIB3, DNAJA3, IARS2, PLK1, SLC5A6, HERPUD1, THAP11, CCNB1, ITFG1, VAT1, CNDP2, RBM15B, GTPBP8, FGFR4, PEG10, MAPK13, EIF5, PCNA, CRELD2, SMNDC1, USP6NL, ITGB1BP1, SEPHS2, RASA2,
KLHDC3, EGF, MYL9, TMEM186, PAM16, BPHL
